Elagolix sodium_SW48
Homo sapiens, Harmonizome dataset Tahoe Therapeutics Tahoe 100M Perturbation Atlas

Elagolix sodium perturbation in SW48 cell line (Tahoe Therapeutics)

Set type: drug perturbation
Association: gene-drug perturbation associations by differential expression of gene following drug perturbation
Measurement: gene expression by RNA-seq

Increased expression (100):
EGFR, RCOR1, LAMB3, LAMA4, NCEH1, FHL2, RPS3, EGR1, FAT1, SRRM2, SEPTIN9, HSPA8, EEF2, EPHA2, VCL, NDRG1, GARS1, TSC22D2, ITPRID2, CALM1, SPRED2, DUSP4, SLC12A2, RANBP9, TJP1,
PHLDA1, NTSR1, FAR1, NR4A2, SMAD3, PRRC2C, RACK1, SNX9, CPOX, USP9X, HIVEP2, PDLIM5, STRN3, AKAP13, PPARD, DSCAM, RPL17-C18orf32, SF3B1, EIF4H, ZSWIM6, DNAJC1, KMT2E, YBX1, DPY19L1, SGMS2,
FLNA, ITGA2, DIAPH1, LMO7, ATXN1, CARS1, NARS1, EVA1C, CNOT1, ZFC3H1, ARHGEF1, ARL5B, YAP1, UBA1, RPL11, KDM4B, CTNNA1, SLC7A1, SRRM1, ANXA11, RPS12, ATL2, SLC2A1, PABPC1, ID1,
OSBPL10, NUP58, EWSR1, CD9, XPO6, CLTC, LRRFIP1, ARHGAP32, UBAP2, DNAJB6, KDM6A, MIDEAS, ZMIZ1, USP6NL, TES, CLDND1, BRD2, SPINT1, AFDN, BNIP3L, ZNF654, UTRN, RNF43, RPS6KA3, BTBD10

Decreased expression (100):
- PTMA (prothymosin alpha)
- IMMP2L (inner mitochondrial membrane peptidase subunit 2)
- CD36 (CD36 molecule (CD36 blood group))
- HMGA2 (high mobility group AT-hook 2)
- HSPA5 (heat shock protein family A (Hsp70) member 5)
- FHIT (fragile histidine triad diadenosine triphosphatase)
- FRAS1 (Fraser extracellular matrix complex subunit 1)
- HSP90B1 (heat shock protein 90 beta family member 1)
- GAPDH (glyceraldehyde-3-phosphate dehydrogenase)
- EZR (ezrin)
- CD55 (CD55 molecule (Cromer blood group))
- HSP90AA1 (heat shock protein 90 alpha family class A member 1)
- GPRC5A (G protein-coupled receptor class C group 5 member A)
- RAD51B (RAD51 paralog B)
- HDAC2 (histone deacetylase 2)
- KLF5 (KLF transcription factor 5)
- IER3 (immediate early response 3)
- ANXA1 (annexin A1)
- TPT1 (tumor protein, translationally-controlled 1)
- RPS6 (ribosomal protein S6)
- CUX1 (cut like homeobox 1)
- CCSER1 (coiled-coil serine rich protein 1)
- AOPEP (aminopeptidase O (putative))
- FERMT1 (FERM domain containing kindlin 1)
- SCD (stearoyl-CoA desaturase)
- ANK3 (ankyrin 3)
- AHNAK (AHNAK nucleoprotein)
- HNRNPA2B1 (heterogeneous nuclear ribonucleoprotein A2/B1)
- SERPINB1 (serpin family B member 1)
- PATJ (PATJ crumbs cell polarity complex component)
- HSPD1 (heat shock protein family D (Hsp60) member 1)
- RPS24 (ribosomal protein S24)
- SERINC5 (serine incorporator 5)
- DIAPH2 (diaphanous related formin 2)
- MTAP (methylthioadenosine phosphorylase)
- CANX (calnexin)
- EXOC4 (exocyst complex component 4)
- HIBADH (3-hydroxyisobutyrate dehydrogenase)
- TMSB10 (thymosin beta 10)
- SQSTM1 (sequestosome 1)
- GNAT3 (G protein subunit alpha transducin 3)
- SMYD3 (SET and MYND domain containing 3)
- KPNB1 (karyopherin subunit beta 1)
- GPC5 (glypican 5)
- GBE1 (1,4-alpha-glucan branching enzyme 1)
- TAF15 (TATA-box binding protein associated factor 15)
- PRKDC (protein kinase, DNA-activated, catalytic subunit)
- MTHFD1L (methylenetetrahydrofolate dehydrogenase (NADP+ dependent) 1 like)
- VTI1A (vesicle transport through interaction with t-SNAREs 1A)
- PPFIBP1 (PPFIB scaffold protein 1)
- ANKIB1 (ankyrin repeat and IBR domain containing 1)
- OXR1 (oxidation resistance 1)
- GPHN (gephyrin)
- NEMF (nuclear export mediator factor)
- MKI67 (marker of proliferation Ki-67)
- CD2AP (CD2 associated protein)
- TXNIP (thioredoxin interacting protein)
- DYNC1H1 (dynein cytoplasmic 1 heavy chain 1)
- RPS25 (ribosomal protein S25)
- APP (amyloid beta precursor protein)
- HPGD (15-hydroxyprostaglandin dehydrogenase)
- PDS5A (PDS5 cohesin associated factor A)
- MAML3 (mastermind like transcriptional coactivator 3)
- GNAQ (G protein subunit alpha q)
- SBF2 (SET binding factor 2)
- S100A6 (S100 calcium binding protein A6)
- AGPAT3 (1-acylglycerol-3-phosphate O-acyltransferase 3)
- FUS (FUS DNA/RNA binding protein)
- PDE3B (phosphodiesterase 3B)
- UBC (ubiquitin C)
- NSD3 (nuclear receptor binding SET domain protein 3)
- ANXA2 (annexin A2)
- PARD3 (par-3 family cell polarity regulator)
- RREB1 (ras responsive element binding protein 1)
- NFIA (nuclear factor I A)
- MDN1 (midasin AAA ATPase 1)
- YWHAE (tyrosine 3-monooxygenase/tryptophan 5-monooxygenase activation protein epsilon)
- ANKRD28 (ankyrin repeat domain 28)
- MTUS1 (microtubule associated scaffold protein 1)
- RASAL2 (RAS protein activator like 2)
- DOCK1 (dedicator of cytokinesis 1)
- ZNF638 (zinc finger protein 638)
- ITGB4 (integrin subunit beta 4)
- RPLP1 (ribosomal protein lateral stalk subunit P1)
- GPATCH8 (G-patch domain containing 8)
- TENM3 (teneurin transmembrane protein 3)
- RSL1D1 (ribosomal L1 domain containing 1)
- CALM2 (calmodulin 2)
- ZNF292 (zinc finger protein 292)
- KITLG (KIT ligand)
- ST13 (ST13 Hsp70 interacting protein)
- SCMH1 (Scm polycomb group protein homolog 1)
- ACBD6 (acyl-CoA binding domain containing 6)
- RPL4 (ribosomal protein L4)
- LAMB1 (laminin subunit beta 1)
- PDIA4 (protein disulfide isomerase family A member 4)
- HECTD1 (HECT domain E3 ubiquitin protein ligase 1)
- KRT8 (keratin 8)
- HNRNPK (heterogeneous nuclear ribonucleoprotein K)
- EHBP1 (EH domain binding protein 1)
